Organism: Homo sapiens
Source: Harmonizome dataset Tahoe Therapeutics Tahoe 100M Perturbation Atlas
Set type: drug perturbation
Association: gene-drug perturbation associations by differential expression of gene following drug perturbation
Measurement: gene expression by RNA-seq

Increased expression (100):
EFNA5, PM20D1, GBE1, ESYT2, EPB41L3, ELL2, IGFBP3, ATP2B1, ERRFI1, SLC2A13, PDE4D, FAM13A, SDK1, FNDC3B, SLC2A3, DCBLD2, AGFG1, MSN, BDNF, NEK7, KMT2C, NBEAL1, NHSL1, NRCAM, PLAUR,
PSD3, KYNU, ZNF292, USP34, TBC1D8, STC1, IGF2BP3, CSNK1A1, SUCO, TFPI, P4HB, CTBP2, BRWD3, ITPRID2, RTN4, BIRC6, FAM219A, FLNB, UTY, PTEN, ZMIZ1, SRGAP1, NBAS, CTIF, ASCC3,
HELZ, MGAT5, TNFRSF19, SERPINB2, BASP1, MALT1, PDK3, RASSF8, IL1RAP, PPFIBP1, SEC24D, LIMCH1, ARRDC3, BCKDHB, GPC6, COL4A6, PTPN14, CTSC, SPRED2, DIAPH3, FNIP1, SLF1, NCAM1, SEMA3A, ERC1,
SLC20A1, SPAG9, BTAF1, TMEM263, BCAR3, POLR2A, MBD5, WDR26, PDGFA, AVL9, KIAA1958, RCOR1, KMT2E, CEP170, ANKRD36, SEC24A, SEC31A, RGS2, TOP2A, CARD16, H1-4, RAB1A, AKAP13, SNX14, LRP12

Decreased expression (100):
- CD55 (CD55 molecule (Cromer blood group))
- VIM (vimentin)
- HSPA5 (heat shock protein family A (Hsp70) member 5)
- TPT1 (tumor protein, translationally-controlled 1)
- HSP90B1 (heat shock protein 90 beta family member 1)
- CYP1B1 (cytochrome P450 family 1 subfamily B member 1)
- TMSB10 (thymosin beta 10)
- FN1 (fibronectin 1)
- RPLP1 (ribosomal protein lateral stalk subunit P1)
- GAPDH (glyceraldehyde-3-phosphate dehydrogenase)
- PDE3A (phosphodiesterase 3A)
- PTMA (prothymosin alpha)
- CDH13 (cadherin 13)
- RPS24 (ribosomal protein S24)
- PDE10A (phosphodiesterase 10A)
- RPS6 (ribosomal protein S6)
- RPL35A (ribosomal protein L35a)
- SPOCK1 (SPARC (osteonectin), cwcv and kazal like domains proteoglycan 1)
- RPS8 (ribosomal protein S8)
- RPL26 (ribosomal protein L26)
- RPL31 (ribosomal protein L31)
- PITPNC1 (phosphatidylinositol transfer protein cytoplasmic 1)
- S100A6 (S100 calcium binding protein A6)
- NALF1 (NALCN channel auxiliary factor 1)
- RPLP0 (ribosomal protein lateral stalk subunit P0)
- RPL12 (ribosomal protein L12)
- NAP1L1 (nucleosome assembly protein 1 like 1)
- RPS23 (ribosomal protein S23)
- FTL (ferritin light chain)
- RPL23 (ribosomal protein L23)
- HNRNPU (heterogeneous nuclear ribonucleoprotein U)
- RPS27A (ribosomal protein S27a)
- COL5A2 (collagen type V alpha 2 chain)
- DPP10 (dipeptidyl peptidase like 10)
- RPL34 (ribosomal protein L34)
- CANX (calnexin)
- RPL36A (ribosomal protein L36a)
- EEF2 (eukaryotic translation elongation factor 2)
- HSP90AB1 (heat shock protein 90 alpha family class B member 1)
- RPS21 (ribosomal protein S21)
- PLCB1 (phospholipase C beta 1)
- S100A10 (S100 calcium binding protein A10)
- HSPD1 (heat shock protein family D (Hsp60) member 1)
- HLA-B (major histocompatibility complex, class I, B)
- SOX4 (SRY-box transcription factor 4)
- TM4SF1 (transmembrane 4 L six family member 1)
- UBC (ubiquitin C)
- RPL38 (ribosomal protein L38)
- RPL7A (ribosomal protein L7a)
- RPS4X (ribosomal protein S4 X-linked)
- RPL19 (ribosomal protein L19)
- RPS14 (ribosomal protein S14)
- RPS13 (ribosomal protein S13)
- RPS19 (ribosomal protein S19)
- ADGRD1 (adhesion G protein-coupled receptor D1)
- SLC7A11 (solute carrier family 7 member 11)
- RPLP2 (ribosomal protein lateral stalk subunit P2)
- RPL9 (ribosomal protein L9)
- CTSL (cathepsin L)
- TTC28 (tetratricopeptide repeat domain 28)
- RPL37A (ribosomal protein L37a)
- RPS16 (ribosomal protein S16)
- AHNAK (AHNAK nucleoprotein)
- TFPI2 (tissue factor pathway inhibitor 2)
- RPS25 (ribosomal protein S25)
- RPL37 (ribosomal protein L37)
- SMYD3 (SET and MYND domain containing 3)
- RPL11 (ribosomal protein L11)
- PRRC2C (proline rich coiled-coil 2C)
- PABPC1 (poly(A) binding protein cytoplasmic 1)
- TXNRD1 (thioredoxin reductase 1)
- ACTG1 (actin gamma 1)
- LOC112694756 (uncharaterized LOC112694756)
- SOD2 (superoxide dismutase 2)
- RPL35 (ribosomal protein L35)
- HSPA9 (heat shock protein family A (Hsp70) member 9)
- EIF1 (eukaryotic translation initiation factor 1)
- RPS27 (ribosomal protein S27)
- TMSB4X (thymosin beta 4 X-linked)
- RPL5 (ribosomal protein L5)
- LDHA (lactate dehydrogenase A)
- RPL39 (ribosomal protein L39)
- ABL2 (ABL proto-oncogene 2, non-receptor tyrosine kinase)
- HNRNPA1 (heterogeneous nuclear ribonucleoprotein A1)
- YBX1 (Y-box binding protein 1)
- RPS12 (ribosomal protein S12)
- EIF4A1 (eukaryotic translation initiation factor 4A1)
- RAB31 (RAB31, member RAS oncogene family)
- ANTXR1 (ANTXR cell adhesion molecule 1)
- DHRSX (dehydrogenase/reductase X-linked)
- MATR3 (matrin 3)
- ASTN2 (astrotactin 2)
- HSP90AA1 (heat shock protein 90 alpha family class A member 1)
- FMNL2 (formin like 2)
- RPS28 (ribosomal protein S28)
- MKLN1 (muskelin 1)
- ADAMTS6 (ADAM metallopeptidase with thrombospondin type 1 motif 6)
- PALLD (palladin, cytoskeletal associated protein)
- PKM (pyruvate kinase M1/2)
- SLC39A8 (solute carrier family 39 member 8)

Set: Verapamil_NCI-H460
Verapamil perturbation in NCI-H460 cell line (Tahoe Therapeutics)
